Organism: Homo sapiens
Source: Harmonizome dataset CMAP Signatures of Differentially Expressed Genes for Small Molecules
Set type: small molecule perturbation
Association: gene-small molecule associations by differential expression of gene following small molecule perturbation
Measurement: gene expression by microarray

Increased expression (97):
BCAT1 PDE3B POLR1F TEX15 PTPRA LNPEP SH3BP2 TANK DCSTAMP GTF2I DYRK3 FOXJ3 STIP1 SC5D SNX16 KCTD20 KCNA3 CYLC1 WASHC4 UBTF YWHAZ NFYA CASP8 ATP13A3 FLOT1
TLK1 MCL1 BACH1 BRD3OS SRR ZBTB40 HERC4 SNAP23 NXT2 EMC1 TNFRSF12A SRSF1 MTAP CASP2 ZER1 ANAPC5 CRKL PLK4 LPAR6 RCAN1 PGGT1B HOXA10 VAMP3 MGAT2 FCAR
TMEM259 RAB6A RNF6 SYNC FNDC3A CLIC4 HNRNPH1 UTRN TCP11L1 AEN COPA TSNAXIP1 MED28 MAX LMAN1 ELL2 DDX3X IL1RAP KANSL1L DNAJB12 ADAM10 MDM2 ADAM17 CACNB3 WSB1
GNA13 YY1 TMED2 CDV3 FBXW11 STX16 TM2D1 TPD52L1 PTBP3 HIPK3 ERLIN1 NUS1P3 MAN1A1 ST8SIA4 GK ROCK2 ZMYM6 PRKAR1A SCAMP1 SIRT5 SS18 C6orf62

Decreased expression (98):
- ZNF345 (zinc finger protein 345)
- TNIP1 (TNFAIP3 interacting protein 1)
- PPDPF (pancreatic progenitor cell differentiation and proliferation factor)
- SLC2A6 (solute carrier family 2 member 6)
- TRIM66 (tripartite motif containing 66)
- PNPLA6 (patatin like domain 6, lysophospholipase)
- XPC (XPC complex subunit, DNA damage recognition and repair factor)
- LZTR1 (leucine zipper like post translational regulator 1)
- NUCB1 (nucleobindin 1)
- CHMP7 (charged multivesicular body protein 7)
- RAD54L2 (RAD54 like 2)
- NBEAL2 (neurobeachin like 2)
- CALCOCO1 (calcium binding and coiled-coil domain 1)
- FBXW7 (F-box and WD repeat domain containing 7)
- NRBP1 (nuclear receptor binding protein 1)
- HPS6 (HPS6 biogenesis of lysosomal organelles complex 2 subunit 3)
- CLSTN1 (calsyntenin 1)
- DZANK1 (double zinc ribbon and ankyrin repeat domains 1)
- APOBEC3B (apolipoprotein B mRNA editing enzyme catalytic subunit 3B)
- ADTRP (androgen dependent TFPI regulating protein)
- MCMBP (minichromosome maintenance complex binding protein)
- ZNF669 (zinc finger protein 669)
- KIF1B (kinesin family member 1B)
- TAOK1 (TAO kinase 1)
- DEAF1 (DEAF1 transcription factor)
- EVL (Enah/Vasp-like)
- ITPA (inosine triphosphatase)
- XPNPEP3 (X-prolyl aminopeptidase 3)
- ACO1 (aconitase 1)
- CTDNEP1 (CTD nuclear envelope phosphatase 1)
- CCNT1 (cyclin T1)
- TIMM50 (translocase of inner mitochondrial membrane 50)
- BRAF (B-Raf proto-oncogene, serine/threonine kinase)
- ARID5A (AT-rich interaction domain 5A)
- ACVR2B (activin A receptor type 2B)
- KCTD7 (potassium channel tetramerization domain containing 7)
- MICALL2 (MICAL like 2)
- PIAS3 (protein inhibitor of activated STAT 3)
- POLM (DNA polymerase mu)
- PPRC1 (PPARG related coactivator 1)
- UBA1 (ubiquitin like modifier activating enzyme 1)
- CHD8 (chromodomain helicase DNA binding protein 8)
- MFSD11 (major facilitator superfamily domain containing 11)
- RHOBTB2 (Rho related BTB domain containing 2)
- IMPDH1 (inosine monophosphate dehydrogenase 1)
- EDC4 (enhancer of mRNA decapping 4)
- NRGN (neurogranin)
- SLC44A1 (solute carrier family 44 member 1)
- POLR3D (RNA polymerase III subunit D)
- SCAMP4 (secretory carrier membrane protein 4)
- GBF1 (golgi brefeldin A resistant guanine nucleotide exchange factor 1)
- WDR7 (WD repeat domain 7)
- BAHCC1 (BAH domain and coiled-coil containing 1)
- EMC9 (ER membrane protein complex subunit 9)
- TM7SF2 (transmembrane 7 superfamily member 2)
- EGR2 (early growth response 2)
- PIK3C2B (phosphatidylinositol-4-phosphate 3-kinase catalytic subunit type 2 beta)
- JUP (junction plakoglobin)
- AP1G2 (adaptor related protein complex 1 subunit gamma 2)
- THEM6 (thioesterase superfamily member 6)
- SUV39H1 (SUV39H1 histone lysine methyltransferase)
- PRAF2 (PRA1 domain family member 2)
- MXD3 (MAX dimerization protein 3)
- LMNB2 (lamin B2)
- CLASRP (CLK4 associating serine/arginine rich protein)
- GSTCD (glutathione S-transferase C-terminal domain containing)
- TSPAN32 (tetraspanin 32)
- FURIN (furin, paired basic amino acid cleaving enzyme)
- CTPS2 (CTP synthase 2)
- ZNF329 (zinc finger protein 329)
- FAM222B (family with sequence similarity 222 member B)
- DDX31 (DEAD-box helicase 31)
- DYM (dymeclin)
- GFOD1 (Gfo/Idh/MocA-like oxidoreductase domain containing 1)
- VPS39 (VPS39 subunit of HOPS complex)
- DNAJC1 (DnaJ heat shock protein family (Hsp40) member C1)
- SREK1IP1 (SREK1 interacting protein 1)
- IL17RA (interleukin 17 receptor A)
- RCC1L (RCC1 like)
- PCYT2 (phosphate cytidylyltransferase 2, ethanolamine)
- CD82 (CD82 molecule)
- ZC3H3 (zinc finger CCCH-type containing 3)
- ZC3H12A (zinc finger CCCH-type containing 12A)
- ATP8B1 (ATPase phospholipid transporting 8B1)
- PIGH (phosphatidylinositol glycan anchor biosynthesis class H)
- KEAP1 (kelch like ECH associated protein 1)
- C1orf21 (chromosome 1 open reading frame 21)
- ARMC6 (armadillo repeat containing 6)
- C6orf47 (chromosome 6 open reading frame 47)
- CHMP1A (charged multivesicular body protein 1A)
- TPCN1 (two pore segment channel 1)
- BTBD18 (BTB domain containing 18)
- NHERF1 (NHERF family PDZ scaffold protein 1)
- NSD1 (nuclear receptor binding SET domain protein 1)
- FHOD1 (formin homology 2 domain containing 1)
- RPA4 (replication protein A4)
- APOBEC3C (apolipoprotein B mRNA editing enzyme catalytic subunit 3C)
- ANKRD13C-DT (ANKRD13C divergent transcript)

Gene set: benzbromarone-1291
